CPC006 VCAP 24H-trichostatin a-10.0
Homo sapiens, Enrichr library LINCS L1000 Chem Pert

Set type: genes differentially expressed after treatment with a drug or compound
Resource: https://clue.io/

Up-regulated or higher (119):
ARHGAP28, DSG2, AKAP9, CRH, ALAD, GADD45A, PRCP, PTPRC, ALAS1, PTK2B, MELK, CPOX, TMEM223, AKR1C2, ENPP1, P2RX5, COPS8, LHX3, CCDC59, CXCL3, TAX1BP1, ADH5, DYNC1LI1, SYTL2, DDX52,
BMP15, ZNF586, FBXO5, ERAP1, ETF1, EPS8L1, RASA1, KCNA3, DCTD, CACNA1D, SLC17A7, NR2F6, CDC14B, RFC5, CCNA1, DNAH6, PDE4A, TGM2, ATP5MJ, C11orf71, SPAG7, EPHA3, ALDH3A2, STAMBP, DAG1,
FOXC2, MAP3K4, CMAS, APMAP, ETV2, BAP1, SNHG20, DMTN, CACNA1I, HSPH1, AURKA, PRKCQ, COL1A1, CHMP6, AKR1C3, ATN1, KRT15, ARHGEF18, NR0B2, ALDH1B1, AASS, TMEM230, NEU2, GHR, PNMA2,
FBXO9, C1QA, DICER1, COX7B, NR3C1, NOTCH1, ACRV1, TMEM97, STUM, DYRK1B, CEP85, EPS8, GDF10, NR0B1, CLEC16A, FBXO42, HLA-DRA, CA12, CPNE6, DHRS12, CEP170, CA5BP1, NPAS2, CHERP, RAB3GAP2,
EPB41L1, APOE, CEP104, ATP5F1D, CDKN2A, NFIB, MARS1, PNP, CAPN10, CYSLTR2, GTF2E2, LAP3, GNAI3, ACAT2, C1QB, ASB4, CALCRL, TBC1D1, ATRX

Down-regulated or lower (178):
AASDHPPT, ACSBG1, ACSL5, ACTB, ACTR5, ADAM28, ADAMTS9, ADGRE5, AGK, AGPAT5, AGRN, AKT1, ANKRD36BP2, AOX1, APAF1, APOBEC1, ARHGAP25, ARHGEF12, ARL4A, ART3, ASB1, ASGR1, ATP2A3, ATP2C1, ATP6V0C,
ATP9A, AURKA, B3GALT1, BABAM2, BAD, BAHD1, BAMBI, BAZ2A, BCKDHB, BCS1L, BLCAP, BLK, BLOC1S1, BMP5, BOP1, BTN3A1, C1orf56, C2CD2, CALML3, CALY, CASP10, CASP6, CCDC7, CCL5, CCNH,
CD47, CD84, CDC14A, CDC42, CDKL5, CENPN, CES3, CETN3, CHD7, CHRNA6, CLSPN, CNOT6, CNTLN, COA1, COL5A1, CRIPT, CROCC, CTAG2, CTNND1, CXCR1, CYP1A1, CYP2A7P1, DAXX, DCAF7, DCAKD,
DDX17, DDX43, DEGS1, DHRS2, DIAPH1, DMAC2L, DNAI2, DNAJC24, DOK1, DOK2, DPH5, DPT, DPYD, DUSP3, DUSP4, EAF2, EFCAB14, EIF1, EIF3G, ELMO1, EPRS1, ETHE1, FBLN2, FBXL5, FBXO11,
FBXW4P1, FGFR2, FOXM1, G6PC2, GAPDH, GAR1, GATA3, GH1, GLOD4, GNAS, GPATCH3, GPR161, GPR25, GYG2, H2AZ2, HAX1, HDLBP, HILPDA, HLA-DMA, HNRNPL, HNRNPU, HSD17B12, HSPG2, IGF2BP2, INF2,
ING1, KARS1, KCNJ13, KCNJ14, KDSR, LINC01565, LSR, LYRM1, MAPKAPK2, MNAT1, MOG, MYL9, NALF2, NIBAN1, NOSIP, NR2F6, NUP210, NUP93, NUS1P3, OXA1L, OXCT1, P2RY13, PDE4DIP, PGRMC1, PIGB,
PIGK, PLEKHH3, PRKACA, PSME2, RECK, RFX5, RRP12, SEC61A2, SGF29, SHB, SLC25A46, SMARCA4, SMNDC1, SNTB2, SPTAN1, STAT5B, STC1, TATDN2, THAP11, TIMM17B, TP53BP1, TRAPPC6A, TUBB6, UBE2L6, UBE3B,
URI1, YJU2, ZC2HC1C
